Organism: Homo sapiens
Source: Harmonizome dataset Tahoe Therapeutics Tahoe 100M Perturbation Atlas
Set type: drug perturbation
Association: gene-drug perturbation associations by differential expression of gene following drug perturbation
Measurement: gene expression by RNA-seq

Increased expression (100):
NAMPT, HIF1A, ELL2, NRIP1, ARRDC3, DCBLD2, FNIP1, HIVEP2, SMAD3, EEF1A1, NAV2, IL1RAP, PHLDB2, SDC4, MYH9, GBE1, FAM3C, OGA, ESYT2, ANLN, ABTB3, PPARD, IGFN1, TGM2, RB1CC1,
DIAPH3, ITCH, CLSTN2, JMJD1C, AMN1, RRAS2, ANKRD36, KLF7, USP53, ARFGEF3, BRWD3, ZFC3H1, NGLY1, OGT, GNAI3, YEATS2, DYNC1H1, AMPD3, SERINC1, MKI67, TGFB2, SPSB1, NUP98, SPTBN1, PLPP3,
MIS18BP1, HUWE1, PRELID2, B4GALT5, RASA2, KLC1, WWTR1, CEP95, CKAP5, BTAF1, RALGAPA2, KIF4A, PTPN1, HSPA8, SPAG9, ARAP1, GPC6, DUSP5, BCAR3, RNGTT, TMEM39A, NOTCH2, USP9X, KDM3B, RUNX1,
SPTAN1, KDM1A, WASHC4, PTP4A1, TIAL1, KIF11, POM121, DOT1L, NUP153, TMF1, TENT2, AVL9, ATAD2, RARS2, CEP152, MYSM1, DSCAM, PPFIA1, ADAM19, TEX10, USP12, H1-4, BRCA1, HSD17B12, EIF4B

Decreased expression (100):
- VIM (vimentin)
- GAPDH (glyceraldehyde-3-phosphate dehydrogenase)
- HLA-B (major histocompatibility complex, class I, B)
- SPARC (secreted protein acidic and cysteine rich)
- FTL (ferritin light chain)
- MARCKS (myristoylated alanine rich protein kinase C substrate)
- TMSB10 (thymosin beta 10)
- IER3 (immediate early response 3)
- TPT1 (tumor protein, translationally-controlled 1)
- B2M (beta-2-microglobulin)
- RPS6 (ribosomal protein S6)
- FRMD4A (FERM domain containing 4A)
- CD44 (CD44 molecule (IN blood group))
- IGFBP3 (insulin like growth factor binding protein 3)
- HLA-A (major histocompatibility complex, class I, A)
- MT2A (metallothionein 2A)
- LDHA (lactate dehydrogenase A)
- FTH1 (ferritin heavy chain 1)
- IQCJ-SCHIP1 (IQCJ-SCHIP1 readthrough)
- PGK1 (phosphoglycerate kinase 1)
- ADM (adrenomedullin)
- HSP90B1 (heat shock protein 90 beta family member 1)
- GLIS3 (GLIS family zinc finger 3)
- RPS8 (ribosomal protein S8)
- ENO1 (enolase 1)
- RPS12 (ribosomal protein S12)
- PTMA (prothymosin alpha)
- COL6A3 (collagen type VI alpha 3 chain)
- RPS3 (ribosomal protein S3)
- HMGA2 (high mobility group AT-hook 2)
- IFITM3 (interferon induced transmembrane protein 3)
- RPL37A (ribosomal protein L37a)
- RPLP2 (ribosomal protein lateral stalk subunit P2)
- RPL35A (ribosomal protein L35a)
- ZFP36L1 (ZFP36 like 1 zinc finger CCCH-type)
- RPL23 (ribosomal protein L23)
- HSP90AB1 (heat shock protein 90 alpha family class B member 1)
- RPS24 (ribosomal protein S24)
- RPLP1 (ribosomal protein lateral stalk subunit P1)
- EGR1 (early growth response 1)
- CALR (calreticulin)
- CDH13 (cadherin 13)
- PLIN2 (perilipin 2)
- NAP1L1 (nucleosome assembly protein 1 like 1)
- UGCG (UDP-glucose ceramide glucosyltransferase)
- CTSD (cathepsin D)
- EIF1 (eukaryotic translation initiation factor 1)
- RPS13 (ribosomal protein S13)
- PKM (pyruvate kinase M1/2)
- SERPINE1 (serpin family E member 1)
- PABPC1 (poly(A) binding protein cytoplasmic 1)
- ZMYND8 (zinc finger MYND-type containing 8)
- RPL12 (ribosomal protein L12)
- RPS19 (ribosomal protein S19)
- RPL19 (ribosomal protein L19)
- RACK1 (receptor for activated C kinase 1)
- BASP1 (brain abundant membrane attached signal protein 1)
- TMSB4X (thymosin beta 4 X-linked)
- RPS23 (ribosomal protein S23)
- SLC38A1 (solute carrier family 38 member 1)
- GNAS (GNAS complex locus)
- RPL9 (ribosomal protein L9)
- DIAPH2 (diaphanous related formin 2)
- RPL11 (ribosomal protein L11)
- C3 (complement C3)
- TPM4 (tropomyosin 4)
- RPS4X (ribosomal protein S4 X-linked)
- EXT1 (exostosin glycosyltransferase 1)
- PNRC1 (proline rich nuclear receptor coactivator 1)
- GRIN2A (glutamate ionotropic receptor NMDA type subunit 2A)
- RPL26 (ribosomal protein L26)
- TGFBI (transforming growth factor beta induced)
- COL1A1 (collagen type I alpha 1 chain)
- UBC (ubiquitin C)
- RPLP0 (ribosomal protein lateral stalk subunit P0)
- COL1A2 (collagen type I alpha 2 chain)
- ACTG1 (actin gamma 1)
- RPL36A (ribosomal protein L36a)
- SFRP1 (secreted frizzled related protein 1)
- RPS10 (ribosomal protein S10)
- VEGFA (vascular endothelial growth factor A)
- RPL36 (ribosomal protein L36)
- SLC38A2 (solute carrier family 38 member 2)
- HILPDA (hypoxia inducible lipid droplet associated)
- HLA-E (major histocompatibility complex, class I, E)
- LOC112694756 (uncharaterized LOC112694756)
- RPL5 (ribosomal protein L5)
- RPL27A (ribosomal protein L27a)
- RPS21 (ribosomal protein S21)
- RPS14 (ribosomal protein S14)
- UBE2E2 (ubiquitin conjugating enzyme E2 E2)
- RPL32 (ribosomal protein L32)
- BTG1 (BTG anti-proliferation factor 1)
- ABCA1 (ATP binding cassette subfamily A member 1)
- ARL4C (ARF like GTPase 4C)
- EDIL3 (EGF like and discoidin domains 3)
- ATRX (ATRX chromatin remodeler)
- IFI6 (interferon alpha inducible protein 6)
- SFTPA2 (surfactant protein A2)
- RPL7A (ribosomal protein L7a)

Gene list: Tazarotene_SNU-423
Tazarotene perturbation in SNU-423 cell line (Tahoe Therapeutics)
